Organism: Homo sapiens
Source: Enrichr library LINCS L1000 Chem Pert
Set type: genes differentially expressed after treatment with a drug or compound
Resource: https://clue.io/

Up-regulated or higher (42):
ADH5, ALG12, ARHGAP19, ARHGAP28, ART3, BAG3, BBS9, BEX4, C5, CA4, CASP6, CDKN1C, CSHL1, CYP1A2, DDX19A, DNAJC6, FAM53B, FUT4, GNA15, HAX1, HBB, HBS1L, HFE, HTR3A, IGKC,
INF2, ING1, JPT2, KIAA0509, MYBL2, NPY4R, NUP93, OGT, PATJ, PGGT1B, POU3F2, PTGDR, RTN3, STUB1, TBC1D1, WASHC3, ZWINT

Down-regulated or lower (36):
- ABCA5 (ATP binding cassette subfamily A member 5)
- ABCA6 (ATP binding cassette subfamily A member 6)
- ABHD2 (abhydrolase domain containing 2, acylglycerol lipase)
- ADD3 (adducin 3)
- AMOT (angiomotin)
- ANXA11 (annexin A11)
- APOE (apolipoprotein E)
- ARSD (arylsulfatase D)
- ARTN (artemin)
- ATG9A (autophagy related 9A)
- BTD (biotinidase)
- C6orf62 (chromosome 6 open reading frame 62)
- CAND1 (cullin associated and neddylation dissociated 1)
- CCL18 (C-C motif chemokine ligand 18)
- CCL5 (C-C motif chemokine ligand 5)
- CD7 (CD7 molecule)
- DDB2 (damage specific DNA binding protein 2)
- DLK2 (delta like non-canonical Notch ligand 2)
- DNPH1 (2'-deoxynucleoside 5'-phosphate N-hydrolase 1)
- DPY19L2P2 (DPY19L2 pseudogene 2)
- EHMT1 (euchromatic histone lysine methyltransferase 1)
- ERG (ETS transcription factor ERG)
- GATA3 (GATA binding protein 3)
- HRK (harakiri, BCL2 interacting protein)
- IGFBP1 (insulin like growth factor binding protein 1)
- IGFBP2 (insulin like growth factor binding protein 2)
- IL1R1 (interleukin 1 receptor type 1)
- KNOP1 (lysine rich nucleolar protein 1)
- MBNL1 (muscleblind like splicing regulator 1)
- NREP (neuronal regeneration related protein)
- NRG1 (neuregulin 1)
- PAK6 (p21 (RAC1) activated kinase 6)
- PDIA6 (protein disulfide isomerase family A member 6)
- RMC1 (regulator of MON1-CCZ1)
- TERF2IP (TERF2 interacting protein)
- VGLL4 (vestigial like family member 4)

Set: CPC004 HEPG2 6H-penitrem a-10.0
